Gene list: BRD-K25650355_-666_MCF7_6.0_h_10.0_um
Species: Homo sapiens
Database: Harmonizome dataset LINCS L1000 CMAP Signatures of Differentially Expressed Genes for Small Molecules
Set type: small molecule perturbation
Association: gene-small molecule associations by differential expression of gene following small molecule perturbation
Measurement: gene expression by L1000 assay

Increased expression (12):
ACTN1 ALOX5 CLIC4 CST3 DDX3Y DKK1 FOXC1 MICB NR2F2 RPS4Y1 SRRM2 TACSTD2

Decreased expression (19):
- ADA (adenosine deaminase)
- ASCL1 (achaete-scute family bHLH transcription factor 1)
- ASPN (asporin)
- BEX1 (brain expressed X-linked 1)
- CNPY3 (canopy FGF signaling regulator 3)
- ESRP1 (epithelial splicing regulatory protein 1)
- ETS2 (ETS proto-oncogene 2, transcription factor)
- JAM3 (junctional adhesion molecule 3)
- LAMP5 (lysosome associated membrane protein 5)
- LRRC15 (leucine rich repeat containing 15)
- MYCN (MYCN proto-oncogene, bHLH transcription factor)
- NREP (neuronal regeneration related protein)
- POSTN (periostin)
- RGS5 (regulator of G protein signaling 5)
- SCG5 (secretogranin V)
- SORL1 (sortilin related receptor 1)
- SPARC (secreted protein acidic and cysteine rich)
- ST3GAL5 (ST3 beta-galactoside alpha-2,3-sialyltransferase 5)
- SWAP70 (switching B cell complex subunit SWAP70)
